# CPC014 HEPG2 6H-l-6307-10.0

Organism: Homo sapiens
Source: Enrichr library LINCS L1000 Chem Pert
Set type: genes differentially expressed after treatment with a drug or compound
Resource: https://clue.io/

Up-regulated or higher (86):
BRAP, IL16, GJB3, KRT4, NR3C2, HUS1, PATJ, P2RY2, DDAH1, ZNF821, TMEM62, ADCY9, PRDM2, EPS15, ALPK1, DTX2, NVL, KBTBD11, CLCNKB, AGL, RETSAT, SEPTIN6, RHOV, PODNL1, CMAS,
PPP1R13L, HSPB6, CBLB, PSG1, BAZ2A, HNRNPA3, INPP5D, IFNW1, DICER1, TGM2, ADRA1A, TM9SF1, JUN, ZNF512B, MAP4K5, ALDH4A1, NRP1, VIPAS39, HNRNPL, AFF1, CD40, NR3C1, TBC1D1, COCH, CCND2,
EI24, LIG3, DPT, KRT84, TCF12, ATF5, ITGAE, KCNK15, EPHA3, PPP1R7, DOCK6, KCND3, NOS2, PRDM5, ITGB4, ITIH4, NIBAN1, BCL2, MAPRE3, AGER, LHCGR, LRP3, PPFIBP2, NEU2, NOTCH2,
FRMPD1, ATOSB, SHTN1, PTMA, TGFB2, RAP1GAP, ITGA8, DGCR6L, ALMS1, ELF4, FEN1

Down-regulated or lower (117):
- ABLIM1 (actin binding LIM protein 1)
- ACAA1 (acetyl-CoA acyltransferase 1)
- ACTL7A (actin like 7A)
- ADCK2 (aarF domain containing kinase 2)
- AGBL2 (AGBL carboxypeptidase 2)
- ANKRD36BP2 (ankyrin repeat domain 36B pseudogene 2)
- AOAH (acyloxyacyl hydrolase)
- AP3S2 (adaptor related protein complex 3 subunit sigma 2)
- AQP4 (aquaporin 4)
- ARPC2 (actin related protein 2/3 complex subunit 2)
- ARSB (arylsulfatase B)
- ATF4 (activating transcription factor 4)
- ATP6V0A1 (ATPase H+ transporting V0 subunit a1)
- ATP6V1D (ATPase H+ transporting V1 subunit D)
- ATP6V1E1 (ATPase H+ transporting V1 subunit E1)
- ATP8B4 (ATPase phospholipid transporting 8B4 (putative))
- BABAM2 (BRISC and BRCA1 A complex member 2)
- BACH1 (BTB domain and CNC homolog 1)
- BCAN (brevican)
- BCAT2 (branched chain amino acid transaminase 2)
- BMP15 (bone morphogenetic protein 15)
- BSPRY (B-box and SPRY domain containing)
- CA4 (carbonic anhydrase 4)
- CARMIL1 (capping protein regulator and myosin 1 linker 1)
- CCL19 (C-C motif chemokine ligand 19)
- CCNF (cyclin F)
- CCR9 (C-C motif chemokine receptor 9)
- CD79B (CD79b molecule)
- CD86 (CD86 molecule)
- CHD3 (chromodomain helicase DNA binding protein 3)
- CHD7 (chromodomain helicase DNA binding protein 7)
- CHI3L1 (chitinase 3 like 1)
- CHMP6 (charged multivesicular body protein 6)
- CHRNA5 (cholinergic receptor nicotinic alpha 5 subunit)
- CIITA (class II major histocompatibility complex transactivator)
- CLDN7 (claudin 7)
- CLEC16A (C-type lectin domain containing 16A)
- COG7 (component of oligomeric golgi complex 7)
- COL5A1 (collagen type V alpha 1 chain)
- COPZ2 (coat protein complex I subunit zeta 2)
- CORO1A (coronin 1A)
- CROCC (ciliary rootlet coiled-coil, rootletin)
- CYLD (CYLD lysine 63 deubiquitinase)
- CYP27B1 (cytochrome P450 family 27 subfamily B member 1)
- DAG1 (dystroglycan 1)
- DAXX (death domain associated protein)
- DDIT4 (DNA damage inducible transcript 4)
- DEPDC5 (DEP domain containing 5, GATOR1 subcomplex subunit)
- DKK3 (dickkopf Wnt signaling pathway inhibitor 3)
- DNAJA3 (DnaJ heat shock protein family (Hsp40) member A3)
- DR1 (down-regulator of transcription 1)
- DSG2 (desmoglein 2)
- DYNLL1 (dynein light chain LC8-type 1)
- EED (embryonic ectoderm development)
- EGFR (epidermal growth factor receptor)
- ELOVL5 (ELOVL fatty acid elongase 5)
- EML3 (EMAP like 3)
- FABP5 (fatty acid binding protein 5)
- FAM13A (family with sequence similarity 13 member A)
- FERMT2 (FERM domain containing kindlin 2)
- FOXO1 (forkhead box O1)
- FTCD (formimidoyltransferase cyclodeaminase)
- GABRA4 (gamma-aminobutyric acid type A receptor subunit alpha4)
- GABRR2 (gamma-aminobutyric acid type A receptor subunit rho2)
- GAP43 (growth associated protein 43)
- GBX2 (gastrulation brain homeobox 2)
- GFI1B (growth factor independent 1B transcriptional repressor)
- GGTLC2 (gamma-glutamyltransferase light chain 2)
- GINS3 (GINS complex subunit 3)
- GNA11 (G protein subunit alpha 11)
- GNAS (GNAS complex locus)
- GPX7 (glutathione peroxidase 7)
- GRIN2C (glutamate ionotropic receptor NMDA type subunit 2C)
- GTF2E2 (general transcription factor IIE subunit 2)
- HCG4B (HLA complex group 4B)
- HDAC6 (histone deacetylase 6)
- HDGFL3 (HDGF like 3)
- HROB (homologous recombination factor with OB-fold)
- HSPH1 (heat shock protein family H (Hsp110) member 1)
- ICAM3 (intercellular adhesion molecule 3)
- IGHM (immunoglobulin heavy constant mu)
- INPP1 (inositol polyphosphate-1-phosphatase)
- JPT2 (Jupiter microtubule associated homolog 2)
- KHDC4 (KH domain containing 4, pre-mRNA splicing factor)
- KIF14 (kinesin family member 14)
- KIF5C (kinesin family member 5C)
- KLHL21 (kelch like family member 21)
- LIPA (lipase A, lysosomal acid type)
- LRP10 (LDL receptor related protein 10)
- MBOAT7 (membrane bound acylglycerophosphatidylinositol O-acyltransferase MBOAT7)
- MELK (maternal embryonic leucine zipper kinase)
- MOK (MOK protein kinase)
- MTMR7 (myotubularin related protein 7)
- NNT (nicotinamide nucleotide transhydrogenase)
- NREP (neuronal regeneration related protein)
- PLEKHH3 (pleckstrin homology, MyTH4 and FERM domain containing H3)
- PLXNA1 (plexin A1)
- PTK2B (protein tyrosine kinase 2 beta)
- PXDC1 (PX domain containing 1)
- RALA (RAS like proto-oncogene A)
- RBM15B (RNA binding motif protein 15B)
- RFC2 (replication factor C subunit 2)
- RFPL2 (ret finger protein like 2)
- RNH1 (ribonuclease/angiogenin inhibitor 1)
- SGCB (sarcoglycan beta)
- SH3BP5 (SH3 domain binding protein 5)
- SIKE1 (suppressor of IKBKE 1)
- SLC22A1 (solute carrier family 22 member 1)
- SMNDC1 (survival motor neuron domain containing 1)
- SPAG7 (sperm associated antigen 7)
- SSTR3 (somatostatin receptor 3)
- STAT3 (signal transducer and activator of transcription 3)
- STAT5B (signal transducer and activator of transcription 5B)
- TLCD3A (TLC domain containing 3A)
- YJU2 (YJU2 splicing factor homolog)
- ZMIZ1 (zinc finger MIZ-type containing 1)
- ZNF586 (zinc finger protein 586)
